BRD-K25737009_-666_VCAP_24.0_h_40.0_um
Homo sapiens, Harmonizome dataset LINCS L1000 CMAP Signatures of Differentially Expressed Genes for Small Molecules

Set type: small molecule perturbation
Association: gene-small molecule associations by differential expression of gene following small molecule perturbation
Measurement: gene expression by L1000 assay

Increased expression (122):
- 1060P11.3
- AARS1 (alanyl-tRNA synthetase 1)
- ADM (adrenomedullin)
- AKR1C1 (aldo-keto reductase family 1 member C1)
- AKR1C2 (aldo-keto reductase family 1 member C2)
- AKR1C3 (aldo-keto reductase family 1 member C3)
- ALOX5AP (arachidonate 5-lipoxygenase activating protein)
- ARHGEF2 (Rho/Rac guanine nucleotide exchange factor 2)
- ARMCX3 (armadillo repeat containing X-linked 3)
- ASPN (asporin)
- BAMBI (BMP and activin membrane bound inhibitor)
- BTG1 (BTG anti-proliferation factor 1)
- C5 (complement C5)
- CA4 (carbonic anhydrase 4)
- CARS1 (cysteinyl-tRNA synthetase 1)
- CCL2 (C-C motif chemokine ligand 2)
- CCPG1 (cell cycle progression 1)
- CD163 (CD163 molecule)
- CD36 (CD36 molecule (CD36 blood group))
- CDK14 (cyclin dependent kinase 14)
- CDKN1A (cyclin dependent kinase inhibitor 1A)
- CEBPG (CCAAT enhancer binding protein gamma)
- CFTR (CF transmembrane conductance regulator)
- CLIC4 (CLIC family member 4)
- COL15A1 (collagen type XV alpha 1 chain)
- CTH (cystathionine gamma-lyase)
- CTSS (cathepsin S)
- CXCL8 (C-X-C motif chemokine ligand 8)
- DDIT3 (DNA damage inducible transcript 3)
- DDIT4 (DNA damage inducible transcript 4)
- DMD (dystrophin)
- DNAJB2 (DnaJ heat shock protein family (Hsp40) member B2)
- DNAJB9 (DnaJ heat shock protein family (Hsp40) member B9)
- DNAJC12 (DnaJ heat shock protein family (Hsp40) member C12)
- DSP (desmoplakin)
- DST (dystonin)
- EFS (embryonal Fyn-associated substrate)
- EIF4EBP1 (eukaryotic translation initiation factor 4E binding protein 1)
- ENO2 (enolase 2)
- EPAS1 (endothelial PAS domain protein 1)
- EPRS1 (glutamyl-prolyl-tRNA synthetase 1)
- FGFR1 (fibroblast growth factor receptor 1)
- FHL1 (four and a half LIM domains 1)
- FTH1 (ferritin heavy chain 1)
- FYN (FYN proto-oncogene, Src family tyrosine kinase)
- GCLC (glutamate-cysteine ligase catalytic subunit)
- GCNT3 (glucosaminyl (N-acetyl) transferase 3, mucin type)
- GFPT1 (glutamine--fructose-6-phosphate transaminase 1)
- GFPT2 (glutamine--fructose-6-phosphate transaminase 2)
- GRB10 (growth factor receptor bound protein 10)
- GSN (gelsolin)
- GTPBP2 (GTP binding protein 2)
- GUSBP3 (GUSB pseudogene 3)
- HACD1 (3-hydroxyacyl-CoA dehydratase 1)
- HBB (hemoglobin subunit beta)
- HLA-DQA1 (major histocompatibility complex, class II, DQ alpha 1)
- HMOX1 (heme oxygenase 1)
- HSPA13 (heat shock protein family A (Hsp70) member 13)
- IFRD1 (interferon related developmental regulator 1)
- IGFBP3 (insulin like growth factor binding protein 3)
- IGFBP5 (insulin like growth factor binding protein 5)
- IRAG2 (inositol 1,4,5-triphosphate receptor associated 2)
- ITGA3 (integrin subunit alpha 3)
- KLF4 (KLF transcription factor 4)
- KRT6B (keratin 6B)
- KRT7 (keratin 7)
- LARP6 (La ribonucleoprotein 6, translational regulator)
- LMO3 (LIM domain only 3)
- LMO4 (LIM domain only 4)
- MAGEA3 (MAGE family member A3)
- MAGEA6 (MAGE family member A6)
- MAP1B (microtubule associated protein 1B)
- MARS1 (methionyl-tRNA synthetase 1)
- MFAP5 (microfibril associated protein 5)
- MICALL1 (MICAL like 1)
- MT1M (metallothionein 1M)
- MTHFD2 (methylenetetrahydrofolate dehydrogenase (NADP+ dependent) 2, methenyltetrahydrofolate cyclohydrolase)
- MUC5B (mucin 5B, oligomeric mucus/gel-forming)
- MXI1 (MAX interactor 1, dimerization protein)
- NBPF10 (NBPF member 10)
- NCF2 (neutrophil cytosolic factor 2)
- NFIL3 (nuclear factor, interleukin 3 regulated)
- NFKBIA (NFKB inhibitor alpha)
- NIBAN1 (niban apoptosis regulator 1)
- NRCAM (neuronal cell adhesion molecule)
- NUCB2 (nucleobindin 2)
- NUPR1 (nuclear protein 1, transcriptional regulator)
- PAWR (pro-apoptotic WT1 regulator)
- PERP (p53 apoptosis effector related to PMP22)
- PIEZO2 (piezo type mechanosensitive ion channel component 2)
- PLPP3 (phospholipid phosphatase 3)
- PRSS16 (serine protease 16)
- PSAT1 (phosphoserine aminotransferase 1)
- QPCT (glutaminyl-peptide cyclotransferase)
- RELB (RELB proto-oncogene, NF-kB subunit)
- RGS2 (regulator of G protein signaling 2)
- RND3 (Rho family GTPase 3)
- SARS1 (seryl-tRNA synthetase 1)
- SEMA3C (semaphorin 3C)
- SGK1 (serum/glucocorticoid regulated kinase 1)
- SH3GLB1 (SH3 domain containing GRB2 like, endophilin B1)
- SKAP2 (src kinase associated phosphoprotein 2)
- SLC1A4 (solute carrier family 1 member 4)
- SLC2A10 (solute carrier family 2 member 10)
- SLC38A1 (solute carrier family 38 member 1)
- SLC39A14 (solute carrier family 39 member 14)
- SLC3A2 (solute carrier family 3 member 2)
- SLC7A11 (solute carrier family 7 member 11)
- SLC7A5 (solute carrier family 7 member 5)
- SOX4 (SRY-box transcription factor 4)
- TNFRSF17 (TNF receptor superfamily member 17)
- TOX3 (TOX high mobility group box family member 3)
- TPBG (trophoblast glycoprotein)
- TRIM2 (tripartite motif containing 2)
- TSC22D3 (TSC22 domain family member 3)
- VEGFA (vascular endothelial growth factor A)
- WIPI1 (WD repeat domain, phosphoinositide interacting 1)
- XBP1 (X-box binding protein 1)
- YARS1 (tyrosyl-tRNA synthetase 1)
- YIPF6 (Yip1 domain family member 6)
- YPEL5 (yippee like 5)
- ZNF423 (zinc finger protein 423)

Decreased expression (162):
GALNT11 POLR3K MCM6 MELK BUB1 IDH2 NEIL3 CDC45 DEPDC1 LIG1 TOP2A TMEM109 CENPF CDC20 TACC3 SPAG5 TACSTD2 MYC ATP6V0E2 SLC37A4 HOXC6 HELLS NCAPH BIRC5 UBE2C
NDUFA2 NDC80 MKI67 CENPN SHMT1 CDK1 CEP55 KIF15 HJURP EBP DHCR24 H2BC12 RFC2 TRIP13 PBK ICMT TTK TMPO AURKA NR2F2 HOMER2 KPNA2 DNAJA1 BLM TPX2
CD9 DBF4 LMNB1 MCM4 G3BP1 FANCI THBS1 AHCY GINS2 NOP56 KIF2C H1-2 H2BC9 MRPL12 KIF18B ACOT7 RAD51 CDC25C PLK1 DNA2 SUV39H1 IGF1R CD320 NUP85 TYMS
H2AX HMMR BIN1 ESPL1 ATAD2 FEN1 FASN MCM5 SHCBP1 VRK1 HPRT1 STMN1 ATP5ME CCNB2 INSIG1 CKS2 PRC1 CDCA4 CDC7 CDCA3 ASPM CBR3 DLGAP5 BARD1 SCARB1
CALM1 TECR GPX1 EXO1 RFC5 SNRNP25 MPC2 CYFIP2 MCM10 JPT1 TMX4 SRSF2 LSS ADRB2 CDC25A CCDC85B SKP2 PCNA PCLAF GTSE1 QDPR MRPS30 RRM2 EFEMP1 H2BC12L
PCCB CENPA CENPE MCM2 GINS1 GUCY1A1 CCNF MAD2L1 MRPL20 MTHFD1 ASAH1 CHEK2 PNP CIT CDC6 TEX10 TK1 HES1 CCNA2 DHCR7 MCM3 DCXR JPT2 SCD NEFH
KIF20A IDI1 SMC4 ASF1B DTL SPDL1 LY6E NCAPG SPC25 ARL6IP1 ELOVL6 B3GNT1
